Set: CADMIUM 23973 human GSE9951 sample 3403
Species: Homo sapiens
Database: Enrichr library Drug Perturbations from GEO
Study: GSE9951
Set type: genes differentially expressed after treatment with a drug or compound
Resource: http://www.ncbi.nlm.nih.gov/geo/

Up-regulated or higher (294):
AARS1, ABLIM3, ACTG1, ACTG2, ADAM8, ADAMTS1, ADM, ADRB2, AJAP1, AKAP12, ALDH1A3, ANXA6, APOBEC3B, APTR, ARHGEF34P, ARTN, ASB12, ATF4, B3GNT3, BAGE4, BIRC3, C19orf33, C1orf105, CABLES2, CALR,
CBX4, CCDC68, CCDC9B, CCL20, CCN1, CCN2, CCNO, CD274, CDK2AP2, CEBPB, CEBPG, CHAC1, CHMP4C, CHST15, CLDN1, CLDN7, CLIC1, CLMB, COXFA4L3, CR1L, CRB3, CREB3, CRELD2, CSF3, CSRP1,
CXCL3, CXCL8, DAW1, DBNDD2, DDIT3, DERL2, DGAT1, DKK1, DNAJB11, DNAJB9, DNAJC3, DNAJC6, DOK7, DUSP4, DUSP5, EDN1, EHD1, EIF4EBP1, ELMO1, ELOVL7, EPCAM, EPHA2, EPPK1, ERO1B, ESRP1,
ETS1, FADS3, FAM107B, FGF2, FKBP2, FLNA, FLNB, FLNC, FOSL1, FOXD1, FST, G0S2, GADD45B, GALNT6, GARS1, GCH1, GCOM1, GDI1, GFPT1, GLIPR1, GLIS2, GLRX, GMPPA, GMPPB, GPRC5A,
GPT2, GRB10, HAS2, HERPUD1, HGS, HHIPL2, HMGB3P1, HRAS, HS3ST2, HSPA5, HYOU1, IER3, IGFL1, IL12RB2, IL13RA2, IL18R1, IL1R2, IL24, IL6, ILK, INHBA, IRF7, ISG20, ITPRIP, JAZF1,
JDP2, JUP, KCNG1, KCNK6, KCNS3, KDM7A, KLC1, KRT18, KRT19, KRT34, KRT75, KRT80, KRT81, KRTAP2-3, LAIR2, LAMB3, LAMC2, LARP1B, LARP6, LCP1, LINC00520, LINC00685, LINC01002, LOC100287105, LOC100505562,
LOC100507168, LOC100510377, LOC100510546, LOC113230, LOC284561, LOC441124, LOC646482, LSR, MAFF, MANF, MAP1B, METRNL, MFSD6, MGAT1, MGLL, MID2, MIR100HG, MIR22HG, MIR503HG, MOGS, MON1B, MSN, MST1R, MSTO1, MT1M,
MTHFD2, MYADM, MYDGF, MYH9, MYL7, MYL9, MYO5C, NAGS, NDRG1, NEURL1B, NFKBIE, NGF, NIBAN1, NT5E, NUCB2, NUPR1, PCDH7, PCK2, PDIA4, PDLIM2, PEAR1, PGM3, PIGA, PKD1P1, PLAT,
PLAUR, PLEKHF1, PLPP4, PODXL, PPIB, PPL, PPM1M, PPP1R13L, PPP1R26, PROSER2, PRSS16, PRXL2C, PSAT1, PTGS2, PYY2, RAB5B, RGMB, RNASE4, SAC3D1, SARS1, SDCBP2, SDF2L1, SDR16C5, SEC11C, SEC24D,
SEC61A1, SELENOK, SELENOS, SERPINB2, SERPINB8, SH2B3, SH2D2A, SH2D5, SHCBP1, SHISA2, SHMT2, SLC12A7, SLC1A4, SLC33A1, SLC35B1, SLC41A2, SLC7A11, SLFN11, SLIT2, SMCO4, SMOC2, SNORA71B, SORBS3, SOX21, SPAG1,
SPATA2L, SPCS2, SPHK1, SPMIP3, SPOCD1, SSR2, ST3GAL5, STARD4, STC2, SYNE3, SYVN1, TAGLN, TCEAL3, TGFA, TGFB1I1, THBD, TM6SF1, TMEM125, TMEM158, TMEM200A, TMEM200B, TMEM40, TMEM41B, TMEM50B, TNFAIP3,
TNIP1, TOX2, TPM4, TRIB3, TRIM47, TXNDC11, UAP1, UBE2J1, UGDH, UPP1, VEGFA, VGLL3, VLDLR, WIPI1, ZBED2, ZEB1-AS1, ZFAND2A, ZNF165, ZYX

Down-regulated or lower (305):
AADAT, AASDH, ABRAXAS1, ABTB3, ADA, ADAM10, AGPAT5, AHR, AKR1B10, AKR1C3, ALG6, AMZ2P1, ANKEF1, ANKRD17, ANKRD36B, ANP32E, ARL14EP, ATOSA, ATP10D, ATR, BAG2, BARD1, BAZ1A, BTBD3, BTN3A2,
C14orf93, C2orf76, C6orf62, CAPN7, CARD16, CCBE1, CCDC138, CCDC77, CCDC80, CD1D, CD302, CDC7, CDKN2AIP, CFAP263, CFHR1, CLCA2, CMPK2, CPA4, CPNE3, CRISPLD1, CUX2, CXCL11, CYP11B2, CYP1B1, DAB1,
DDX60, DHX36, DIRAS3, DIS3L, DKFZP564C152, DLEU1, DNAAF2, DNAJB4, DNER, DPY19L2P2, DUSP10, DZIP1, E2F8, EFCAB7, EHHADH, EIF2S1, ELOVL6, EMBP1, ERVMER34-1, ESF1, FABP5, FAM216A, FAP, FAT2, FBXL4,
FIGNL1, FKBP5, FLRT3, FOS, FYTTD1, GABARAPL1, GALNT1, GALNT7, GEMIN5, GIMAP2, GJA1, GLMN, GMCL2, GNPDA2, GPAM, GPHN, GPR87, GPX7, GRB14, GTF2F2, H4C3, HENMT1, HERC5, HMG20A, HNRNPDL,
HNRNPF, HNRNPU, HOMER1, HS6ST2, HSD17B6, HSP90AB1, HSPA4, HSPA4L, IFI16, IFI44, IFI44L, IFIT1, IFIT2, IFIT3, IFNK, IFT74, IGFBP3, IL1RAP, IMPACT, INTS2, INTS6L, INTU, ISG15, ITGB6, KANK4,
KBTBD6, KBTBD7, KIF18A, KLHL13, KRT1, KRT16, KRTDAP, LACTB2, LGALS7B, LIAS, LIN28B, LIPT1, LMNB1, LOC100287896, LOC100505946, LOC100506325, LOC100507642, LOC283357, LRIG3, LYRM7, MALAT1, MATN2, MBLAC2, MCM10, MCM6,
ME2, METAP2, METTL8, MINPP1, MIX23, MMP1, MMP3, MRPL30, MTF2, MTPAP, MTPN, MX1, MX2, MXI1, MXRA5, NAA35, NADK2, NCKAP5, NDUFAF4, NEMF, NFIB, NNMT, NPTX2, NTN4, NUDT6,
OMA1, PCOLCE2, PCSK1, PCYOX1, PCYOX1L, PDCD4, PEG10, PEX1, PEX3, PEX7, PFKM, PHF14, PIGF, PIK3R1, PIK3R3, PJVK, PLA2G4A, PLAAT1, PLAGL1, PNLIPRP3, POGLUT1, POLI, POT1, PRICKLE2, PRMT3,
PRPS2, PRSS23, PTCD3, PTMA, PTMAP5, PTPRZ1, PTX3, RAB7B, RASA4, RBMXL1, RFWD3, RHCG, RHOBTB1, RIDA, RIPPLY2, RNF135, RPS27L, RWDD2B, RWDD4, S100A8, S100A9, SCAMP1, SCOC, SDAD1, SDHAF3,
SERPINB13, SERPINB3, SERPINE2, SESN1, SETP4, SFRP1, SIGMAR1, SLC16A1, SLC16A14, SLC18B1, SLC1A3, SLC22A4, SLC24A3, SLC6A15, SLFN12, SLITRK5, SLITRK6, SMIM19, SORD, SPESP1, SPHAR, SPRR1A, SPRR1B, SRPX, SSB,
STAT1, STRADB, SULF2, TAF5, TATDN3, TBC1D32, TBCK, TBL1XR1, TCF4, TFDP2, THNSL1, THUMPD1, TIPIN, TLR3, TMEM117, TMEM38B, TMEM64, TMEM97, TMX1, TNFRSF21, TNFSF10, TOGARAM1, TOP2A, TOPORS, TRIB2,
TRIM22, TRIM6, TRMT10C, TRMT1L, TTC8, TUBD1, UBXN8, UGT1A8, USP1, UTP15, UTP4, VANGL2, VASH2, VCAN, VDAC1, VSNL1, WDR12, WNT5A, XG, XRCC2, YAE1, ZBTB6, ZNF22, ZNF280C, ZNF281,
ZNF32, ZNF367, ZNF426, ZNF750, ZNF883
